Gene set: Egfr Hla-G Trimester Trophoblasts GSE126530 1
Species: Homo sapiens
Database: Enrichr library RNAseq Automatic GEO Signatures Human
Study: GSE126530
Set type: genes differentially expressed between conditions of a GEO RNA-seq study

Up-regulated or higher (250):
ABL1, ACSF2, ACSS1, ADD3, ADGRG1, AGAP1, ALDH4A1, ALDH7A1, AMOT, ANK3, ANKH, AP2A1, APBB2, APLP2, ARFGEF3, ARHGAP23, ARHGAP32, ATG2A, ATP10D, ATP2B1, ATP6V1C2, ATP7B, AZIN1, BAG1, BCAM,
BCL2, BCORL1, BEX3, BMP7, C1QTNF1, CAMK2G, CAPN1, CAVIN1, CCND3, CD2AP, CDK6, CDKL5, CEMIP2, CEP152, CLIP1, CMTR1, CNNM2, COLEC12, COMT, CPAMD8, CPPED1, CRIM1, CRYBG1, CSF3R, CTNNB1,
DAB2, DACT2, DEGS1, DGKD, DHCR24, DLG5, DNMT1, DNMT3A, DOCK8, DUSP5, DUSP9, DYSF, EFEMP1, EGFR, EML4, ENAH, ENPEP, EPHB4, ERVFRD-1, ERVW-1, ESRP2, ESRRG, ETV5, EXPH5, FAM184A,
FBN2, FOXO4, FRAS1, FREM2, FXYD3, GABRE, GALNT18, GCNT2, GCNT4, GLA, GNA12, GNAS, GPR157, GRAMD2A, HEXIM1, HID1, HMGA1, HSD17B1, HSPB8, HSPD1, IFI6, IGDCC3, INTS6L, ISYNA1, ITGA6,
ITGB4, ITGB5, ITGB8, JUN, KANK1, KCNK5, KCNN4, KDM7A, KIAA0040, KIAA1217, KIF26B, KIFC3, KRT23, LAMA5, LARGE2, LGR5, LMO7, LRATD1, LRP2, LRP5, LRPAP1, MAN2A2, MBNL3, MEST, MET,
MLLT1, MLLT6, MORC4, MPP1, MPP7, MSI2, MSX2, MTMR10, MTSS1, MYO1D, MYORG, NCBP3, NFE2L3, NHSL1, NOTCH3, NR4A1, NRK, NRP1, NRP2, NUDT4, NUMA1, NUP210, OCLN, OPHN1, PAGE4,
PAQR7, PARP1, PARP8, PBX1, PC, PDLIM1, PDZD2, PEG10, PEG3, PER1, PGAP6, PISD, PLEKHA6, PLEKHA7, PLXNA1, PLXNA2, PLXNB1, PNP, PPM1H, PRKCZ, PRLR, PROM2, PRSS12, PRTG, PTPRK,
RAB11FIP1, RAB11FIP4, RAB31, RASGEF1B, RHOBTB1, RIMKLB, RPS6KA5, S1PR3, SCARA3, SEMA3F, SEMA6A, SERINC2, SH3GLB2, SHANK2, SIAH1, SIGLEC6, SLC12A9, SLC13A3, SLC13A4, SLC19A1, SLC19A2, SLC20A1, SLC22A11, SLC25A5, SLC26A2,
SLC35B4, SLC35D1, SLC3A2, SLC40A1, SLC43A2, SLC44A1, SLC4A2, SLC52A1, SLC6A4, SLC7A6, SMAGP, SMARCA2, SORBS1, SP6, SPINDOC, SPINT1, SPINT2, SPIRE2, ST14, STAU1, SUSD2, SVEP1, SYNE2, SYT7, TACC2,
TBC1D2B, TBL1X, TBX3, TCAF1, TFCP2L1, TFRC, TGM2, TINAGL1, TMEM245, TMEM63A, TNK2, TNS1, TRIM29, UBAC1, UBE4B, USP25, UTRN, VWA1, WDR91, WNK2, WWP1, YAP1, YBX3, ZFAT, ZNRF3

Down-regulated or lower (250):
ACKR2, ACSL4, ACTB, ADAM12, ADAM15, ADAM9, ADAMTS1, ADAR, ADM, AFAP1, AFAP1L1, ANKRD50, ANXA4, AP3S1, ARCN1, ARHGAP31, ARHGDIB, ASCC3, ASCL2, ATP13A2, B2M, B3GNT7, BAIAP2L1, BMP2K, BPNT2,
BZW2, C12orf75, C1QTNF6, CA2, CALD1, CALHM2, CALU, CAP1, CAPN2, CCNE1, CCR1, CD274, CD276, CD63, CDK7, CDKN1C, CEBPD, CHRM5, CITED2, CLDN19, CLSTN3, CMTM3, CMTM4, CNN2, COL21A1,
COL4A2, COLGALT1, CORO1C, CORO2A, COTL1, CPM, CREB3L2, CRTC3, CTSL, CUL4B, DNAJC3, DSC2, DTX3L, DTX4, EDEM1, EDEM2, EFNA1, EHBP1, ELF4, ELOVL2, EPAS1, ERBB2, ERGIC1, ERO1A, EVI5L,
EXTL3, FAM110A, FAM78A, FAT2, FERMT2, FKBP1A, FLT1, FNDC3B, FOSL2, FOXN2, FSTL1, FXYD5, GALNT1, GALNT2, GALNT6, GATA3, GJA5, GLIPR1, GM2A, GPC4, GPR146, GPR32, GPX8, GRB2, GREB1L,
GRK3, HIF1A, HPGD, HSPA2, ID3, IFNAR1, IGF2, IGFBP3, IL10RA, IL1R1, IQGAP1, ISM2, ITGB1, ITM2B, ITPR3, ITPRIP, JPT1, KAT14, KCTD12, KDELR1, KDELR3, KLF6, KRT19, KRT7, LAMA4,
LAPTM4A, LIMA1, LRRC8B, LY6E, MACIR, MAML2, MAN1A2, MAN2A1, MAP4, MAP7D3, MBD2, MBNL2, MFAP2, MFAP5, MGAT4A, MGAT5, MGLL, MICAL2, MMP14, MOB3A, MORF4L2, MXRA8, MYADM, NAV1, NCKAP1,
NCOR2, NEK6, NOS2, NRIP1, OAS3, OPN3, P4HA1, PALLD, PANX1, PARP4, PARVA, PCSK5, PCSK6, PDIA4, PDIA5, PDIA6, PDLIM5, PEA15, PFN1, PGF, PICALM, PKP2, PLAC8, PLIN2, PLOD1,
PLOD3, PLS3, PLTP, PPIB, PPP1R14B, PPP3CA, PRCP, PRSS8, PTBP3, PTPRF, PXN, PYGL, RAB8B, RALB, RALBP1, RAP2A, RBFOX2, RFK, RHOU, RPN1, S100A11, SAMTOR, SDCBP, SEC24D, SEMA4B,
SEMA4C, SEPTIN3, SERPING1, SERTAD4, SESTD1, SFRP1, SH3BGRL3, SH3BP5, SH3PXD2B, SLC25A15, SLC25A24, SLC2A10, SLC2A3, SLC36A1, SLC39A6, SOAT1, SOWAHC, SSR2, SSR3, STAT1, SYDE1, TAGLN2, TCF7L2, TEAD1, TET3,
TFPI, TGFB2, TGOLN2, THRB, TIMP1, TLE5, TMED10, TMSB10, TNS3, TRIM14, TRIM71, TSPAN14, TTYH3, TUBA1C, TUBB6, UBL3, UGGT1, VASP, VGLL3, WFS1, WIPF1, WIPI1, WWTR1, XBP1, YPEL2
